Organism: Homo sapiens
Source: CM4AI KOLF21J CRISPRi Gene Perturbation Atlas, Harmonizome

Up-regulated genes (302):
TNR FAM78A ERVW-1 CCNI2 POU4F1 GABRE GNB1 GABPB1 SRSF7 C1QL4 ANKRD20A1 TBC1D22B MXD4 LRCOL1 OTOP1 UCP1 FOXB2 THBD TWIST1 MATCAP2 SLC35F4 SPMAP2 TAF12 ABCB11 CFH
CLEC18B SLC9A3 SCAF11 SI PLCXD3 RGP1 FAM90A26 GSTA3 ARHGDIB MAN1A2 TPPP3 KRT15 DHRS9 NDUFA9 FCRL2 C10orf53 DOK5 CLEC4A DOK2 B3GALT5 CXCR2 NBPF1 ASDURF CPS1 TRIM58
GPRIN3 MYL1 TMEM212 CELF3 ADAMDEC1 MPP1 OIT3 LOC114841035 RSPO3 TMEM229A GJC2 GALP KIFC1 CELA1 POLR2H LMX1A ACTR1B SNTG1 XPNPEP2 SSU72L5 FCN1 ECHDC1 PGC CABP7 ZAP70
LY6S COL25A1 SUPT20HL1 PAX6 ADAMTS1 FAM193B CASQ2 LCA5L GPR33 ARL2 SMIM1 CTXND1 CCDC38 NXPE4 NXPH4 UPK3BL1 C12orf42 PDIA3 CLU HLA-DRA RIIAD1 CLDN22 MYO1G SIAH3 EDAR
ABCA4 LMOD2 ZBTB45 HKDC1 NUTM2E SMIM38 WFDC10A FRMD6 S100A3 GSTA1 TEX35 PMS1 EYS SULT2A1 LHX5 TLE7 SMARCA2 TBCB SNTN MT1HL1 POC1B-DUSP6 IDNK CYTL1 ZNF227 RAB7B
RNF113B ACOXL HBG2 SRA1 SPATA31A1 PLA2G2C HEMK2 CA1 ESRRB POLRMT APOL3 PTPN7 CSNK2A2IP TCF20 SIK1 QTMAN FAM131C DLL4 PCDHB6 IL9R PRSS16 ROBO2 AQP9 TMEM145 PPIF
MAPK8IP2 SERPINB3 LTF PUS7L CA3 CARD18 MYEOV PDE7A GOLGA6L4 SERPINA5 HNF1A NCF4 OTUD6A SERINC4 CXCL14 LILRB5 DPPA5 SNX13 TRIM15 ANKRD2 MYOCOS WFDC11 SEPTIN10 ACOD1 PRAP1
CTXN2 FHAD1 KLB SMLR1 OLFML3 STOML3 ALOX12B GPR4 CRYGC GPR75-ASB3 CCDC188 LGALS14 INMT DNMT3L FYB1 ASPN PMAIP1 MORF4L2 MAP1LC3C HLX IARS2 SSBP1 LRRN4CL SPMIP9 GPR149
ZNF234 CFAP90 SMIM28 HRG ESF1 BMP3 DDR2 BTC PCDHGA2 SLC25A2 B3GNT6 MYO7B WLS FSHR OR2A12 OR5H6 TMC3 ARSF FABP6 SMCHD1 CCDC181 UGT2B4 CLASP1 TTLL1 GRIN1
CHRM1 ART1 GLRA3 ARHGAP17 LEFTY2 GPC6 LDB3 MAGEB17 FETUB GPR21 SLC22A7 LRRC24 ACSM4 MSX1 LHB EBLN2 PLGRKT CDS1 SCGB3A1 ACOT8 NEB CSNK2A3 GPN3 CACNA2D3 POU2AF1
CRX TFAP4 COL4A4 MAB21L2 ZSCAN4 BHMT2 PRSS55 SYT16 RAG1 PCDHA3 IFNE SP9 EPHA6 NDE1 TMCO2 GSC TMPRSS7 RD3 PIWIL2 ACTL10 GRID2 RSPH10B SRRD COX7B2 H2AC1
ATP6V0D2 MRPS5 UTS2R BDP1 GOLGA6A OR4M2 MAGEA4 DMRT1 GBP6 TECRL RNPC3 POP4 UCN ANKRD17 TRIM74 SLC39A12 SRPX2 SSTR1 FBXW5 LYZL2 RAB44 SV2A LYPD5 SHCBP1L MINDY4B
NOTCH2NLB QRFP

Silenced gene: EHMT1
